# BRD-K76401790_JNK-IN-5A_HEPG2_24_h_3.33_um

Organism: Homo sapiens
Source: Harmonizome dataset LINCS L1000 CMAP Signatures of Differentially Expressed Genes for Small Molecules
Set type: small molecule perturbation
Association: gene-small molecule associations by differential expression of gene following small molecule perturbation
Measurement: gene expression by L1000 assay

Increased expression (88):
CST3, FHL2, MVP, PHLDA2, PHLDA1, RNF11, PSMD9, LRP10, RALB, IER3, CAPG, MMP7, TRIM22, MAP1B, 1060P11.3, CDKN1A, MAFF, FLNA, ITGA5, KLF4, RB1CC1, TRIB2, COL4A5, FABP4, GREM1,
NUP58, PBX3, TPM2, IL7R, CAVIN1, ACTG2, APOD, DMTF1, NCF2, H2BC5, ATG3, SERPINE1, CCL5, ZYX, SOX4, AUTS2, MXRA7, CCN1, GULP1, GRB10, WSB2, MT1E, ASPN, TIMP1, FGFR2,
GSN, THBS1, GAS1, HOXB2, ACTN1, BCL6, MARCKSL1, DUSP1, CAPN2, RGCC, EMP3, ACOT9, MTCL1, SPOCK1, PALLD, SERPINB5, GEM, AKAP12, FOSL1, CHI3L1, MYOF, PLAUR, TNFRSF12A, CAV1, SRRM2,
BTG1, CCN2, SFN, CD9, UBN1, MEIS1, COL1A1, MAPKAPK2, MYBL1, PODXL, TENT5A, HOXB6, RNASE1

Decreased expression (98):
- ABAT (4-aminobutyrate aminotransferase)
- ABCC6 (ATP binding cassette subfamily C member 6)
- ADH6 (alcohol dehydrogenase 6 (class V))
- AFP (alpha fetoprotein)
- AGT (angiotensinogen)
- AHR (aryl hydrocarbon receptor)
- AHSG (alpha 2-HS glycoprotein)
- AKR1C1 (aldo-keto reductase family 1 member C1)
- AKR1C2 (aldo-keto reductase family 1 member C2)
- AKR1C3 (aldo-keto reductase family 1 member C3)
- AMACR (alpha-methylacyl-CoA racemase)
- APOA2 (apolipoprotein A2)
- APOC2 (apolipoprotein C2)
- APOH (apolipoprotein H)
- APOM (apolipoprotein M)
- ASPM (assembly factor for spindle microtubules)
- BCAS3 (BCAS3 microtubule associated cell migration factor)
- C5 (complement C5)
- CADM1 (cell adhesion molecule 1)
- CCNE1 (cyclin E1)
- CDH6 (cadherin 6)
- CDK1 (cyclin dependent kinase 1)
- CEBPA (CCAAT enhancer binding protein alpha)
- CFI (complement factor I)
- CHEK2 (checkpoint kinase 2)
- COBLL1 (cordon-bleu WH2 repeat protein like 1)
- CPE (carboxypeptidase E)
- CRYL1 (crystallin lambda 1)
- DAPK1 (death associated protein kinase 1)
- DDC (dopa decarboxylase)
- DMD (dystrophin)
- DNAJB9 (DnaJ heat shock protein family (Hsp40) member B9)
- DTL (denticleless E3 ubiquitin protein ligase adapter)
- DTX4 (deltex E3 ubiquitin ligase 4)
- ERBB3 (erb-b2 receptor tyrosine kinase 3)
- FGA (fibrinogen alpha chain)
- FGB (fibrinogen beta chain)
- FGG (fibrinogen gamma chain)
- GALNT6 (polypeptide N-acetylgalactosaminyltransferase 6)
- GDPD5 (glycerophosphodiester phosphodiesterase domain containing 5)
- GPC3 (glypican 3)
- GPX3 (glutathione peroxidase 3)
- HADH (hydroxyacyl-CoA dehydrogenase)
- HMGA2 (high mobility group AT-hook 2)
- HMOX1 (heme oxygenase 1)
- HSPA2 (heat shock protein family A (Hsp70) member 2)
- ID1 (inhibitor of DNA binding 1)
- IDH1 (isocitrate dehydrogenase (NADP(+)) 1)
- IFIT1 (interferon induced protein with tetratricopeptide repeats 1)
- KCNJ16 (potassium inwardly rectifying channel subfamily J member 16)
- KCNJ2 (potassium inwardly rectifying channel subfamily J member 2)
- LOC100505650
- MAD2L1 (mitotic arrest deficient 2 like 1)
- MAGED1 (MAGE family member D1)
- MAGT1 (magnesium transporter 1)
- MCM3 (minichromosome maintenance complex component 3)
- MCM5 (minichromosome maintenance complex component 5)
- MN1 (MN1 proto-oncogene, transcriptional regulator)
- MPC2 (mitochondrial pyruvate carrier 2)
- MPZL2 (myelin protein zero like 2)
- MSMO1 (methylsterol monooxygenase 1)
- NID2 (nidogen 2)
- NRCAM (neuronal cell adhesion molecule)
- NRIP1 (nuclear receptor interacting protein 1)
- PACSIN3 (protein kinase C and casein kinase substrate in neurons 3)
- PAH (phenylalanine hydroxylase)
- PCLAF (PCNA clamp associated factor)
- PDZK1 (PDZ domain containing 1)
- PGM1 (phosphoglucomutase 1)
- PLAC8 (placenta associated 8)
- PLCXD1 (phosphatidylinositol specific phospholipase C X domain containing 1)
- PPP1R1A (protein phosphatase 1 regulatory inhibitor subunit 1A)
- PTP4A3 (protein tyrosine phosphatase 4A3)
- QPRT (quinolinate phosphoribosyltransferase)
- RELN (reelin)
- RRM2 (ribonucleotide reductase regulatory subunit M2)
- SEL1L (SEL1L adaptor subunit of SYVN1 ubiquitin ligase)
- SEMA5A (semaphorin 5A)
- SERPINA1 (serpin family A member 1)
- SERPINA6 (serpin family A member 6)
- SERPIND1 (serpin family D member 1)
- SKP2 (S-phase kinase associated protein 2)
- SLC16A3 (solute carrier family 16 member 3)
- SLC2A10 (solute carrier family 2 member 10)
- SMAD1 (SMAD family member 1)
- SORL1 (sortilin related receptor 1)
- TF (transferrin)
- TFPI (tissue factor pathway inhibitor)
- TFPI2 (tissue factor pathway inhibitor 2)
- TIMM9 (translocase of inner mitochondrial membrane 9)
- TMED10 (transmembrane p24 trafficking protein 10)
- TMEM176A (transmembrane protein 176A)
- TMEM176B (transmembrane protein 176B)
- TOP2A (DNA topoisomerase II alpha)
- UBE2C (ubiquitin conjugating enzyme E2 C)
- UGCG (UDP-glucose ceramide glucosyltransferase)
- XBP1 (X-box binding protein 1)
- ZWINT (ZW10 interacting kinetochore protein)
